# L-Valyl-L-phenylalanine

Organism: Homo sapiens
Source: Enrichr library Proteomics Drug Atlas 2023
Set type: proteins whose abundance changes after treatment with a compound
Resource: https://www.nature.com/articles/s41587-022-01539-0

Up-regulated or higher (148):
- AMN1 (antagonist of mitotic exit network 1 homolog)
- NAGS (N-acetylglutamate synthase)
- CSRP2 (cysteine and glycine rich protein 2)
- CLGN (calmegin)
- LRRC58 (leucine rich repeat containing 58)
- PCDH1 (protocadherin 1)
- SNCA (synuclein alpha)
- ITGA7 (integrin subunit alpha 7)
- CCDC170 (coiled-coil domain containing 170)
- ELL2 (elongation factor for RNA polymerase II 2)
- CRYBG1 (crystallin beta-gamma domain containing 1)
- NOVA2 (NOVA alternative splicing regulator 2)
- REEP1 (receptor accessory protein 1)
- GCA (grancalcin)
- AMOT (angiomotin)
- SERPINB9 (serpin family B member 9)
- RASGRP2 (RAS guanyl releasing protein 2)
- PLA2G4A (phospholipase A2 group IVA)
- TFAP2C (transcription factor AP-2 gamma)
- KIAA0513 (KIAA0513)
- LACTB (lactamase beta)
- PSMB9 (proteasome 20S subunit beta 9)
- SULF2 (sulfatase 2)
- CTIF (cap binding complex dependent translation initiation factor)
- ARL6 (ARF like GTPase 6)
- BPGM (bisphosphoglycerate mutase)
- CGNL1 (cingulin like 1)
- CLSTN3 (calsyntenin 3)
- SERPINE1 (serpin family E member 1)
- ARFGEF3 (ARFGEF family member 3)
- HPCAL4 (hippocalcin like 4)
- HECA (HECA ribonucleoprotein granule regulator)
- CYLD (CYLD lysine 63 deubiquitinase)
- MISP3 (MISP family member 3)
- CLU (clusterin)
- MAP1A (microtubule associated protein 1A)
- ZSWIM6 (zinc finger SWIM-type containing 6)
- VWA5B2 (von Willebrand factor A domain containing 5B2)
- EPPK1 (epiplakin 1)
- MAP2 (microtubule associated protein 2)
- SMPD1 (sphingomyelin phosphodiesterase 1)
- NOVA1 (NOVA alternative splicing regulator 1)
- F2R (coagulation factor II thrombin receptor)
- GRK5 (G protein-coupled receptor kinase 5)
- CA8 (carbonic anhydrase 8 (inactive))
- KIF5C (kinesin family member 5C)
- MYORG (myogenesis regulating glycosidase)
- GCH1 (GTP cyclohydrolase 1)
- DEPTOR (DEP domain containing MTOR interacting protein)
- ARID5B (AT-rich interaction domain 5B)
- REPS2 (RALBP1 associated Eps domain containing 2)
- SEMA3C (semaphorin 3C)
- SORT1 (sortilin 1)
- TRIM21 (tripartite motif containing 21)
- RAB6B (RAB6B, member RAS oncogene family)
- PLCD1 (phospholipase C delta 1)
- MCF2L (MCF.2 cell line derived transforming sequence like)
- GEM (GTP binding protein overexpressed in skeletal muscle)
- CDKN1A (cyclin dependent kinase inhibitor 1A)
- SH3BGRL2 (SH3 domain binding glutamate rich protein like 2)
- GLRX (glutaredoxin)
- PALM3 (paralemmin 3)
- DNAJB5 (DnaJ heat shock protein family (Hsp40) member B5)
- DPYSL4 (dihydropyrimidinase like 4)
- OPTN (optineurin)
- TMOD2 (tropomodulin 2)
- CYP27B1 (cytochrome P450 family 27 subfamily B member 1)
- STX1A (syntaxin 1A)
- MACO1 (macoilin 1)
- HLA-F (major histocompatibility complex, class I, F)
- ARG2 (arginase 2)
- AMDHD1 (amidohydrolase domain containing 1)
- CPEB4 (cytoplasmic polyadenylation element binding protein 4)
- LMO7 (LIM domain 7)
- WIPI1 (WD repeat domain, phosphoinositide interacting 1)
- AAMDC (adipogenesis associated Mth938 domain containing)
- CCND3 (cyclin D3)
- EPB41L5 (erythrocyte membrane protein band 4.1 like 5)
- ATG4A (autophagy related 4A cysteine peptidase)
- KCTD21 (potassium channel tetramerization domain containing 21)
- H1-0 (H1.0 linker histone)
- SYTL3 (synaptotagmin like 3)
- L1CAM (L1 cell adhesion molecule)
- TRIM9 (tripartite motif containing 9)
- PGM2L1 (phosphoglucomutase 2 like 1)
- PDK3 (pyruvate dehydrogenase kinase 3)
- FAM8A1 (family with sequence similarity 8 member A1)
- MLXIPL (MLX interacting protein like)
- CCN3 (cellular communication network factor 3)
- HYKK (hydroxylysine kinase)
- MICA (MHC class I polypeptide-related sequence A)
- SERPINI1 (serpin family I member 1)
- VWA5A (von Willebrand factor A domain containing 5A)
- ABAT (4-aminobutyrate aminotransferase)
- PLOD2 (procollagen-lysine,2-oxoglutarate 5-dioxygenase 2)
- PEG10 (paternally expressed 10)
- DAAM1 (dishevelled associated activator of morphogenesis 1)
- SMARCA2 (SWI/SNF related BAF chromatin remodeling complex subunit ATPase 2)
- TUBB4A (tubulin beta 4A class IVa)
- CASZ1 (castor zinc finger 1)
- EVI5L (ecotropic viral integration site 5 like)
- TPPP (tubulin polymerization promoting protein)
- CYB5A (cytochrome b5 type A)
- HSPA12B (heat shock protein family A (Hsp70) member 12B)
- CRYM (crystallin mu)
- NMRK1 (nicotinamide riboside kinase 1)
- OASL (2'-5'-oligoadenylate synthetase like)
- STXBP1 (syntaxin binding protein 1)
- NEU1 (neuraminidase 1)
- HID1 (HID1 domain containing)
- DHRS2 (dehydrogenase/reductase 2)
- SEPTIN3 (septin 3)
- TMCC3 (transmembrane and coiled-coil domain family 3)
- ARL15 (ARF like GTPase 15)
- LMCD1 (LIM and cysteine rich domains 1)
- FOXO1 (forkhead box O1)
- TDRKH (tudor and KH domain containing)
- BBS9 (Bardet-Biedl syndrome 9)
- SDR16C5 (short chain dehydrogenase/reductase family 16C member 5)
- CAPN5 (calpain 5)
- PPP1R14C (protein phosphatase 1 regulatory inhibitor subunit 14C)
- LGALS1 (galectin 1)
- PXDN (peroxidasin)
- AKR1C3 (aldo-keto reductase family 1 member C3)
- PDLIM3 (PDZ and LIM domain 3)
- PRKCH (protein kinase C eta)
- CORO1A (coronin 1A)
- DAB2 (DAB adaptor protein 2)
- ESPN (espin)
- RAB3A (RAB3A, member RAS oncogene family)
- ANKRD22 (ankyrin repeat domain 22)
- RAET1G (retinoic acid early transcript 1G)
- ABCB1 (ATP binding cassette subfamily B member 1)
- SORBS1 (sorbin and SH3 domain containing 1)
- SENP7 (SUMO specific peptidase 7)
- LTBP1 (latent transforming growth factor beta binding protein 1)
- KCTD12 (potassium channel tetramerization domain containing 12)
- CNTN1 (contactin 1)
- MT2A (metallothionein 2A)
- ENTPD2 (ectonucleoside triphosphate diphosphohydrolase 2)
- LIPA (lipase A, lysosomal acid type)
- PDE5A (phosphodiesterase 5A)
- LANCL3 (LanC like family member 3)
- STAT2 (signal transducer and activator of transcription 2)
- NUDT7 (nudix hydrolase 7)
- KBTBD8 (kelch repeat and BTB domain containing 8)
- PLCB4 (phospholipase C beta 4)
- IQGAP2 (IQ motif containing GTPase activating protein 2)

Down-regulated or lower (149):
ACIN1, ACTL8, ADGRF1, ALDH3B1, ANO1, ARID2, ATN1, B4GALT2, BCL7B, BCL9L, BEND3, BRD7, BRPF3, CARD8, CASP4, CBLC, CC2D2A, CDC42EP1, DDR1, DOCK3, DUSP7, E2F4, ELF3, EPC1, EPS8L1,
EREG, ERRFI1, EWSR1, F3, FAIM, FAM171A1, FBXO46, FBXW4, FIZ1, GMCL1, GPAT2, GRAMD4, HAS3, HDAC7, HMGCR, HOXA9, HS3ST1, HS6ST2, IFIT3, IFRD2, IL27RA, IRAK1, IRS1, IRX4, ITGA1,
ITPRIPL2, JADE2, KANSL1, KANSL2, KANSL3, KCNN4, KCTD15, KEAP1, KIF18B, KLHL23, KLK6, KMT2B, KRTCAP3, LAMA2, LRFN4, LRRC41, LTBP3, LTBR, M1AP, MAZ, MKNK2, MMP14, MPZL2, MYH3, NAV3,
NPHP3, NSD2, NTSR1, ODC1, PATZ1, PBRM1, PCNT, PDE4B, PHF19, PHF20, PPHLN1, PPRC1, PTBP1, RARG, RCN1, S100A5, SCARA3, SENP6, SESN1, SESN2, SIX5, SLBP, SLC19A1, SLC29A1, SLC38A1,
SLC38A2, SLC38A5, SLC39A4, SLC3A2, SLC6A9, SLC7A1, SLC7A11, SLC7A2, SLC7A5, SMARCB1, SMARCC1, SOCS2, SORBS3, SPAG7, SQSTM1, STC2, SUMO2, SUV39H1, SYDE1, TBL1XR1, TCF3, TDRD9, TEN1, TFAP4, TGFB1I1,
TMEM222, TNFRSF10A, TNFRSF1A, TNS2, TRAIP, TRIB1, TRIM16, TRIM8, TRIP6, TRNAU1AP, TYMS, UBTF, UGCG, UNC13D, VIM, ZBTB2, ZBTB20, ZBTB8A, ZFX, ZMYND19, ZNF114, ZNF142, ZNF7, ZNF76
